Organism: Homo sapiens
Source: Harmonizome dataset NIBR DRUG-seq U2OS MoA Box Gene Expression Profiles
Set type: drug perturbation
Association: gene-drug perturbation associations by differential expression of gene following drug perturbation
Measurement: gene expression by RNA-seq

Increased expression (42):
LGALS3BP TIMP1 PPIB BOP1 RPS15 MDK ELOB CDC20 HSPB1 GAPDH IMPDH2 SSR4 SLC3A2 PDLIM4 PIH1D1 BLVRB RPS15A NOP53 SNRPD2 RPS2 HSD17B10 RPL28 GADD45GIP1 P4HB ADRM1
KRT17 MAGED2 HMGA1 HDAC5 PMEPA1 PLEC SRMS COX6B1 MT2A CD151 TBCB S100A6 RPL37A IPO4 ZNF593 CST3 SNRPB

Decreased expression (95):
- FDFT1 (farnesyl-diphosphate farnesyltransferase 1)
- SCD (stearoyl-CoA desaturase)
- MSMO1 (methylsterol monooxygenase 1)
- GMFB (glia maturation factor beta)
- PCLO (piccolo presynaptic cytomatrix protein)
- BCAS2 (BCAS2 pre-mRNA processing factor)
- PTGES3 (prostaglandin E synthase 3)
- HMGCS1 (3-hydroxy-3-methylglutaryl-CoA synthase 1)
- TYW3 (tRNA-yW synthesizing protein 3 homolog)
- GGH (gamma-glutamyl hydrolase)
- TMEM126B (transmembrane protein 126B)
- ZNF512 (zinc finger protein 512)
- GLO1 (glyoxalase I)
- CNN3 (calponin 3)
- TPM1 (tropomyosin 1)
- ATG10 (autophagy related 10)
- DYNLL1 (dynein light chain LC8-type 1)
- WARS2 (tryptophanyl tRNA synthetase 2, mitochondrial)
- LPIN1 (lipin 1)
- CREM (cAMP responsive element modulator)
- ZNF789 (zinc finger protein 789)
- HMGCR (3-hydroxy-3-methylglutaryl-CoA reductase)
- RYK (receptor like tyrosine kinase)
- STK17A (serine/threonine kinase 17a)
- ZNF134 (zinc finger protein 134)
- PDP2 (pyruvate dehydrogenase phosphatase catalytic subunit 2)
- TMED2 (transmembrane p24 trafficking protein 2)
- IDH1 (isocitrate dehydrogenase (NADP(+)) 1)
- RNF11 (ring finger protein 11)
- PKIB (cAMP-dependent protein kinase inhibitor beta)
- PBRM1 (polybromo 1)
- ARHGAP11A (Rho GTPase activating protein 11A)
- STARD4 (StAR related lipid transfer domain containing 4)
- ZNF644 (zinc finger protein 644)
- INSIG1 (insulin induced gene 1)
- KLHDC2 (kelch domain containing 2)
- ERG28 (ergosterol biosynthesis 28 homolog)
- WASHC5 (WASH complex subunit 5)
- WDR26 (WD repeat domain 26)
- VPS4B (vacuolar protein sorting 4 homolog B)
- PLAGL2 (PLAG1 like zinc finger 2)
- VAMP1 (vesicle associated membrane protein 1)
- GNAS (GNAS complex locus)
- FBXO28 (F-box protein 28)
- DNAJC25-GNG10 (DNAJC25-GNG10 readthrough)
- AFDN (afadin, adherens junction formation factor)
- MVK (mevalonate kinase)
- HYLS1 (HYLS1 centriolar and ciliogenesis associated)
- TRIAP1 (TP53 regulated inhibitor of apoptosis 1)
- RPL5 (ribosomal protein L5)
- MAD2L1 (mitotic arrest deficient 2 like 1)
- HAT1 (histone acetyltransferase 1)
- BMP5 (bone morphogenetic protein 5)
- SOAT2 (sterol O-acyltransferase 2)
- ATXN10 (ataxin 10)
- GTF3A (general transcription factor IIIA)
- ACTG1 (actin gamma 1)
- RPS3A (ribosomal protein S3A)
- RPL12 (ribosomal protein L12)
- BBX (BBX high mobility group box domain containing)
- C17orf58 (chromosome 17 open reading frame 58)
- ZNF410 (zinc finger protein 410)
- SQLE (squalene epoxidase)
- CMPK1 (cytidine/uridine monophosphate kinase 1)
- TCP1 (t-complex 1)
- PPP1CC (protein phosphatase 1 catalytic subunit gamma)
- RPS12 (ribosomal protein S12)
- CAPN2 (calpain 2)
- SELENOI (selenoprotein I)
- COQ10A (coenzyme Q10A)
- NRAS (NRAS proto-oncogene, GTPase)
- MLF1 (myeloid leukemia factor 1)
- GINS3 (GINS complex subunit 3)
- C1D (C1D nuclear receptor corepressor)
- ZNF652 (zinc finger protein 652)
- QSER1 (glutamine and serine rich 1)
- SH3D19 (SH3 domain containing 19)
- NUCB2 (nucleobindin 2)
- HINT1 (histidine triad nucleotide binding protein 1)
- MAGEA12 (MAGE family member A12)
- IER3IP1 (immediate early response 3 interacting protein 1)
- PLAT (plasminogen activator, tissue type)
- PPM1D (protein phosphatase, Mg2+/Mn2+ dependent 1D)
- HACD3 (3-hydroxyacyl-CoA dehydratase 3)
- RPS8 (ribosomal protein S8)
- RPL7 (ribosomal protein L7)
- NAA30 (N-alpha-acetyltransferase 30, NatC catalytic subunit)
- MAPK1IP1L (mitogen-activated protein kinase 1 interacting protein 1 like)
- VTI1B (vesicle transport through interaction with t-SNAREs 1B)
- GTPBP4 (GTP binding protein 4)
- ZNF24 (zinc finger protein 24)
- VIM (vimentin)
- SELENOS (selenoprotein S)
- ATP13A3 (ATPase 13A3)
- HMGB2 (high mobility group box 2)

Set: BF-94-CQ58_10uM
Dose=10uM, 4-bromo-2-(4-isopropylphenyl)-7-methoxy-1-(2-methoxyethyl)-5-((2-(methylthio)pyridin-3-yl)methyl)-1H-benzo[d]imidazole, Calcium-Sensing Receptor (CaSR) Antagonists;Parathyroid Hormone Secretion Stimulants targeting CASR (Novartis, 24753618)
Link: https://pubchem.ncbi.nlm.nih.gov/compound/24753618
